CPC016 ASC 24H-zm 306416 hydrochloride-10.0
Homo sapiens, Enrichr library LINCS L1000 Chem Pert

Set type: genes differentially expressed after treatment with a drug or compound
Resource: https://clue.io/

Up-regulated or higher (63):
- ACTL8 (actin like 8)
- AKIRIN2-AS1
- AKR1A1 (aldo-keto reductase family 1 member A1)
- AMELY (amelogenin Y-linked)
- ARHGAP19 (Rho GTPase activating protein 19)
- ARID4B (AT-rich interaction domain 4B)
- CCND1 (cyclin D1)
- CCNK (cyclin K)
- CEP104 (centrosomal protein 104)
- CLCNKB (chloride voltage-gated channel Kb)
- COPS7B (COP9 signalosome subunit 7B)
- DEFB1 (defensin beta 1)
- DTNA (dystrobrevin alpha)
- F3 (coagulation factor III, tissue factor)
- FERMT2 (FERM domain containing kindlin 2)
- GAPDH (glyceraldehyde-3-phosphate dehydrogenase)
- GJB3 (gap junction protein beta 3)
- GJD2 (gap junction protein delta 2)
- GOLPH3 (golgi phosphoprotein 3)
- HAUS5 (HAUS augmin like complex subunit 5)
- HAVCR1 (hepatitis A virus cellular receptor 1)
- ID4 (inhibitor of DNA binding 4)
- IER3IP1 (immediate early response 3 interacting protein 1)
- IL12A (interleukin 12A)
- IPO9 (importin 9)
- ITGB2 (integrin subunit beta 2)
- ITGBL1 (integrin subunit beta like 1)
- ITIH4 (inter-alpha-trypsin inhibitor heavy chain 4)
- KBTBD2 (kelch repeat and BTB domain containing 2)
- KCNJ12 (potassium inwardly rectifying channel subfamily J member 12)
- KCNK5 (potassium two pore domain channel subfamily K member 5)
- KLHL26 (kelch like family member 26)
- L1CAM (L1 cell adhesion molecule)
- LAMP2 (lysosome associated membrane protein 2)
- LSM14A (LSM14A mRNA processing body assembly factor)
- MARS1 (methionyl-tRNA synthetase 1)
- MEAK7 (MTOR associated protein MEAK7)
- MVB12B (multivesicular body subunit 12B)
- NAP1L1 (nucleosome assembly protein 1 like 1)
- NOX4 (NADPH oxidase 4)
- NPR2 (natriuretic peptide receptor 2)
- NRP1 (neuropilin 1)
- NRXN2 (neurexin 2)
- OGFOD1 (2-oxoglutarate and iron dependent oxygenase domain containing 1)
- PGAM1 (phosphoglycerate mutase 1)
- PPFIBP2 (PPFIB scaffold protein 2)
- PPIA (peptidylprolyl isomerase A)
- PPP2R5B (protein phosphatase 2 regulatory subunit B'beta)
- PPP2R5D (protein phosphatase 2 regulatory subunit B'delta)
- PRKCI (protein kinase C iota)
- PRNP (prion protein (Kanno blood group))
- PRR14 (proline rich 14)
- PSORS1C2 (psoriasis susceptibility 1 candidate 2)
- RBPMS (RNA binding protein, mRNA processing factor)
- SLC35A1 (solute carrier family 35 member A1)
- SRCAP (Snf2 related CREBBP activator protein)
- TAF4 (TATA-box binding protein associated factor 4)
- TCF12 (transcription factor 12)
- TDRD3 (tudor domain containing 3)
- TF (transferrin)
- WWC2 (WW and C2 domain containing 2)
- ZKSCAN5 (zinc finger with KRAB and SCAN domains 5)
- ZNF407 (zinc finger protein 407)

Down-regulated or lower (60):
ACYP2 ADAM28 ADAMTS13 ADGRE5 ADRB3 AIMP2 AMIGO2 AMMECR1 AMT AMZ2 AP3D1 APOC4 APOD ARRB2 ART3 ASGR2 ASH1L BAX BCR BRCA2 BTC CALR CAPRIN2 CENPM CEP83
CHRNG CIB2 CLDN7 CPNE6 DLX5 DMAC2 EIF3M FAM163A GAR1 GHR GP2 GREM2 GYPA GYS1 H4C4 HCG4 IKBKE MMP1 NALF2 NKAPD1 NOL3 NRIP1 PSIP1 RAB27A RAB3A
RASGRF1 SLC1A4 TCAF1 TIMM17B TJP1 VCAN YJU2 ZNF79 ZNF862 ZNF91
